Calr KO mouse GSE13805 sample 176
Mus musculus, Enrichr library Gene Perturbations from GEO

Study: GSE13805
Set type: genes differentially expressed after knockdown, knockout, mutation or overexpression of the named gene
Resource: http://www.ncbi.nlm.nih.gov/geo/

Up-regulated or higher (300):
1110038B12Rik, 2410006H16Rik, A430108E01RIK, Abcc4, Abce1, Actb, Actr3, Anln, Ap1m2, Apoc1, Apoe, Arf1, Arl3, Arln, Asah1, Asns, Atp11b, Atp1b1, Atp1b3, Atp5mf, Atp5pb, Atp6ap2, AU015836, AU018091, BC094435,
Bclaf3, Bex1, Btf3, Cacybp, Calcoco2, Canx, Capza1, Carnmt1, Ccnb2, Cd164, Cd81, Cd9, Cdc42bpg, Cdh1, Cdk1, Cenpc1, Cenpv, Cers2, Cetn3, Ckap2, Cks2, Clcn3, Cldn4, Cmtm6, Col18a1,
Cox6b2, Cox6c, Cox7a2, Coxfa4, Cripto, Csde1, Cse1l, Cstb, Cth, Cul4b, Cyb5r1, D030056L22Rik, D7Ertd143e, Dbi, Ddx17, Ddx3x, Dek, Dhx15, Dhx16, Dnm1l, Dppa5a, Dse, Dynlt1a, Ect2, Eif2s2,
Eif3a, Eif3e, Eif4a2, Emb, Enah, Epcam, Ero1a, Esrp1, Ezh2, Fam25a, Fam3c, Fbxo15, Fgf4, Fkbp3, Fkbp9, Fmr1nb, Fnbp1l, Ftl1, Gas5, Get3, Ghitm, Gldc, Gm10268, Gm10335, Gm11847,
Gm12191, Gm13363, GM19420, GM19558, Gm19579, Gm2897, Gm3150, Gm3373, Gm4076, Gm8203, Gm8615, Gnpda1, Golm1, Gpbp1, Gtsf1l, H2ac23, Hat1, Hdac2, Hexb, Hmgb2, Hmgn2-ps1, Hnrnpa2b1, Hnrnpa3, Hnrnpdl, Hnrnpk,
Hnrnpul1, Hsp90aa1, Hsp90b1, Hspa5, Ifitm1, Ifitm2, Ifitm3, Rif1, Iqgap1, Ireb2, Itga6, Klf10, Klf9, Klhl13, Krt18, Krt8, Laptm4a, Lbr, Lmtk2, Ly75, Mageb16, Magoh, Manf, Mbtps2, Mcl1,
Mdk, Mettl9, Mff, Mki67, Morc1, Morf4l2, Mt2, Psap, Mtf2, Mthfd1l, Mtm1, Naca, Nae1, Naf1, Nanog, Nars1, Natd1, Nckap1, Ncor1, Ndfip1, Ndufa1, Ndufa13, Ndufa2, Ndufa6, Ndufc2,
Nedd4, Nop58, Nptn, Nucleolin, Nudcd2, Nudt19, Ofd1, Paip2, Pcnp, Pdcl3, Pdia3, Pfdn1, Pfdn4, Pgrmc1, Piezo1, Pip4p2, Pls3, Ppib, Ppp1cb, Prdx1, Prpsap2, Psat1, Psip1, Psmc6, Ptprf, Lars1,
RAB1, Rab5a, Rab9, Rabggtb, Rad21, Ran, Rbm7, Rdx, Rev1, Rheb, Rpl15, Rpl17-ps10, Rpl22, Rpl22l1, Rpl27a, Rpl35a, Rpl39l, Rpl5, Rpl7, Rps20, Rps24, Rps27a, Rps6-ps2, Rps6ka6, Sarnp,
Sem1, Septin7, Serbp1, Sgk1, Spp1, Shmt1, Sirt1, Slc25a36, Slc38a4, Slc71a2, Slc72a1, Slc7a5, Smc4, Snhg1, Snhg14, Snhg6, Snord47, Snrpe, Snrpn, Snx2, Sox2, Spcs3, Spint2, Srsf3, Ssr2,
Ssr3, St14, Sumo1, Supt16, Swi5, Taf9-ps, Tbrg1, Tceal9, Tdrd12, Tecr, Tjp1, Tmco1, Tmem11, Tmem131, Tmem165, Tmem230, Tmem87a, Tmsb4x, Tmx1, Trap1a, Trappc2, Triml1, Trp53inp1, Tsc22d1, Ttc13,
Tubb2b, Tvp23b, Txndc12, Txnip, Uba3, Ube2t, Uchl3, Upf3b, Uqcrb, Usp22, Vbp1, Vps35, Blm, Wsb1, Zfas1, Zfp281, Zfp42, Zfp518a, Zfp600, Zfp960, Zfp982, Zfp991, Zranb2, Zswim7

Down-regulated or lower (300):
A430005L14Rik, Aard, Actg1, AF067061, Ahcy, Aimp2, Akr1a1, Akr1b1, Aldoa, Alyref2, Alyreffm10, Apex1, Aprt, Arhgdia, Atox1, Atp5f1a, Atp5mc1, Atp5me, Atp5pd, Atp6v0c, Atp6v0d1, Basp1, Bccip, Birc5, Blmh,
Bms1, Bud31, C1qbp, Ca2, Calr, Cbr3, Ccn2, Cct5, Cct7, Cd24a, Cdc34, Cdc6, Cdk2ap1, Cdt1, Cfl1, Chchd10, Chchd2, Chchd4, Ckb, Clpp, Clta, Coa3, Crip2, Csnk2b, Csrp2,
Cyc1, Dad1, Dctpp1, Dhps, Dhx8, Dmac1, Dnajc7, Dnmt3b, Dppa2, Dus1l, Dynll2, Eef1d, Eftud2, Egr1, Eif1, Eif2b4, Eif3b, Eif3d, Eif3g, Eif3i, Eif3k, Eif3l, Eif4a3, Eif5a, Eif6,
Elof1, Eme1, Emg1, Eno1b, Epop, Erdr1x, Fabp5, Fasn, Fbl, Fen1, Fnta, Fth1, Fus, G3bp1, G3bp2, Galk1, Gemin4, Gga2, Glo1, GM3601, Gm5526, Gm6402, Gm6788, Gps1, Gpx1,
Grpel1, Grwd1, Gsta4, Hint1, Hirip3, Hmces, Hmga1b, Hmox1, Hnrnpf, Hspa4, Igf2bp1, Igfbp4, Impdh2, Ints5, Kars1, Kdm2b, Kpna2, Lamtor1, Lap3, Ldha, Lgals3, Lig1, Limd2, LOC100503055, Lrrc59,
Lsm4, Mapk3, Mat2b, Mcm2, Mcm5, Mdh2, Mest, Mkrn1, Mrpl10, Mrpl12, Mrpl2, Mrpl20, Mrpl22, Mrpl40, Mrpl45, Mybbp1a, Naa38, Drg1, Ndufb10, Ndufb7, Ndufv3, Nedd8, Nefl, Nhp2, Nme1,
Nme2, Nnat, Nob1, Myc, Nop10, Nop2, Nsfl1c, Nt5dc2, Nubp2, Oat, P4hb, Pabpc4, Pbdc1, Pcbp1, Pebp1, Pelp1, Pfas, Pfdn6, Pfn1, Pgam1, Pgd, Phb1, Phb2, Phf23, Phf5a,
Pim2, Pkm, Pno1, Pnp, Polr2b, Polr2d, Polr2g, Polr2i, Polr2l, Pop4, Ppa1, Ppm1g, Ppp2r1a, Prmt1, Prpf8, Prpsap1, Psma5, Psma7, Psmb10, Psmb3, Psmb4, Psmb5, Psmb6, Psmb7, Psmc3,
Psmc5, Psmd12, Psmd14, Psmd2, Psmd3, Psmd4, Psmg1, Ramac, Rangrf, Rars1, Rbbp4, Rcc2, Rexo2, Rfc5, Rfwd3, Rhox5, Rmnd5b, Rnf145, Rpa1, Rpl10, Rpl13a, Rpl19, Rpl28, Rpl3, Rpl32,
Rpl36, Rpl36al, Rpl38, Rpl8, Rplp1, Rps15a, Rps18-ps6, Rps27rt, Ruvbl2, Samm50, Scd2, Tdh, Sec23b, Sec61g, Selenoh, Senp3, Sf3b5, Slc25a3, Slc2a1, Snf8, Snrnp25, Snrpa, Snrpd2, Snrpg, Snu13,
Acat2, Sparc, Sqstm1, Srm, Srp68, Srrt, Srsf2, Ssrp1, Stoml2, Sub1, Suclg1, Supt4b, Tarbp2, Tax1bp3, Tbcb, Tcf15, Tcp1, Tcstv2c, Tdg, Thumpd1, Timm13, Timm23, Tk1, Tns3, Tomm5,
Tomm6, Tpi1, Tpm3, Trh, Trim28, Tsen34, Tuba1a, Tuba4a, Tubb5, U2af1, Ube2v1, Upp1, Uqcrc1, Usp10, Utp4, Vcp, Vdac1, Vdac2, Vim, Wdr45b, Wdr74, Ybx3, Ywhaq, Znhit3, Zscan4a
